Set: MGS562 Human mixed sex skeletal muscle v heart ventricle GSE7307
Species: Homo sapiens
Database: Enrichr library SysMyo Muscle Gene Sets
Study: GSE7307
Set type: genes differentially expressed in disease samples or models against controls
Resource: http://sys-myo.rhcloud.com/

Down-regulated or lower (135):
- AC018647.3
- AC109642.1
- ADCY5 (adenylate cyclase 5)
- ADD3 (adducin 3)
- AMBN (ameloblastin)
- AZGP1 (alpha-2-glycoprotein 1, zinc-binding)
- C2CD2 (C2 calcium dependent domain containing 2)
- C7 (complement C7)
- CACNA1C (calcium voltage-gated channel subunit alpha1 C)
- CADPS2 (calcium dependent secretion activator 2)
- CCDC8 (coiled-coil domain containing 8 subunit of 3M complex)
- CCDC80 (coiled-coil domain containing 80)
- CCND1 (cyclin D1)
- CCND2 (cyclin D2)
- CD58 (CD58 molecule)
- CD81 (CD81 molecule)
- CDC42BPB (CDC42 binding protein kinase beta)
- CDK18 (cyclin dependent kinase 18)
- CKB (creatine kinase B)
- COLEC11 (collectin subfamily member 11)
- CRYM (crystallin mu)
- CSDC2 (cold shock domain containing C2)
- CYBRD1 (cytochrome b reductase 1)
- DEGS1 (delta 4-desaturase, sphingolipid 1)
- DKK3 (dickkopf Wnt signaling pathway inhibitor 3)
- DSP (desmoplakin)
- EEIG2 (EEIG family member 2)
- EFNA5 (ephrin A5)
- ELOVL5 (ELOVL fatty acid elongase 5)
- EMP2 (epithelial membrane protein 2)
- F3 (coagulation factor III, tissue factor)
- FADS1 (fatty acid desaturase 1)
- FAM241A (family with sequence similarity 241 member A)
- FAT1 (FAT atypical cadherin 1)
- FBLIM1 (filamin binding LIM protein 1)
- FBXL22 (F-box and leucine rich repeat protein 22)
- FEZ1 (fasciculation and elongation protein zeta 1)
- FKBP1B (FKBP prolyl isomerase 1B)
- FMR1 (fragile X messenger ribonucleoprotein 1)
- FYN (FYN proto-oncogene, Src family tyrosine kinase)
- GAB3 (GRB2 associated binding protein 3)
- GALNT16 (polypeptide N-acetylgalactosaminyltransferase 16)
- GASK1B (golgi associated kinase 1B)
- GATA6 (GATA binding protein 6)
- GIMAP6 (GTPase, IMAP family member 6)
- GNAI2 (G protein subunit alpha i2)
- GNG7 (G protein subunit gamma 7)
- GPNMB (glycoprotein nmb)
- GPR137B (G protein-coupled receptor 137B)
- HAND1 (heart and neural crest derivatives expressed 1)
- HAND2-AS1 (HAND2 antisense RNA 1)
- HECW2 (HECT, C2 and WW domain containing E3 ubiquitin protein ligase 2)
- HEG1 (heart development protein with EGF like domains 1)
- HYOU1 (hypoxia up-regulated 1)
- IFIT5 (interferon induced protein with tetratricopeptide repeats 5)
- IL1RAPL1 (interleukin 1 receptor accessory protein like 1)
- ITM2B (integral membrane protein 2B)
- KCNH2 (potassium voltage-gated channel subfamily H member 2)
- LAMB1 (laminin subunit beta 1)
- LGALS3BP (galectin 3 binding protein)
- LRRC17 (leucine rich repeat containing 17)
- LRRC49 (leucine rich repeat containing 49)
- MAP3K5 (mitogen-activated protein kinase kinase kinase 5)
- MAST4 (microtubule associated serine/threonine kinase family member 4)
- MEIS2 (Meis homeobox 2)
- METRNL (meteorin like, glial cell differentiation regulator)
- MFSD6 (major facilitator superfamily domain containing 6)
- MGAT5 (alpha-1,6-mannosylglycoprotein 6-beta-N-acetylglucosaminyltransferase)
- MICAL2 (microtubule associated monooxygenase, calponin and LIM domain containing 2)
- MPP2 (MAGUK p55 scaffold protein 2)
- MYBPC3 (myosin binding protein C3)
- MYL7 (myosin light chain 7)
- MYL9 (myosin light chain 9)
- MYOCD (myocardin)
- NDRG4 (NDRG family member 4)
- NEBL (nebulette)
- NEUROD6 (neuronal differentiation 6)
- NHERF2 (NHERF family PDZ scaffold protein 2)
- NKX2-5 (NK2 homeobox 5)
- NPTXR (neuronal pentraxin receptor)
- NTN4 (netrin 4)
- NXPE4 (neurexophilin and PC-esterase domain family member 4)
- OGN (osteoglycin)
- OPRPN (opiorphin prepropeptide)
- PARVA (parvin alpha)
- PCOLCE2 (procollagen C-endopeptidase enhancer 2)
- PCP4 (Purkinje cell protein 4)
- PDE1C (phosphodiesterase 1C)
- PDZD2 (PDZ domain containing 2)
- PFKP (phosphofructokinase, platelet)
- PHACTR1 (phosphatase and actin regulator 1)
- PLCB4 (phospholipase C beta 4)
- PLEKHA2 (pleckstrin homology domain containing A2)
- PLXDC1 (plexin domain containing 1)
- PLXNB2 (plexin B2)
- PPM1K (protein phosphatase, Mg2+/Mn2+ dependent 1K)
- PPP1R13L (protein phosphatase 1 regulatory subunit 13 like)
- PRELP (proline and arginine rich end leucine rich repeat protein)
- PROS1 (protein S)
- PRXL2B (peroxiredoxin like 2B)
- PTGFRN (prostaglandin F2 receptor inhibitor)
- PTN (pleiotrophin)
- PTPRT (protein tyrosine phosphatase receptor type T)
- PYGB (glycogen phosphorylase B)
- RBPMS (RNA binding protein, mRNA processing factor)
- RBPMS2 (RNA binding protein, mRNA processing factor 2)
- RCBTB1 (RCC1 and BTB domain containing protein 1)
- RP11-382A20.3
- RP11-432J24.5
- RP3-332B22.1
- RYR2 (ryanodine receptor 2)
- SCN5A (sodium voltage-gated channel alpha subunit 5)
- SCN7A (sodium voltage-gated channel alpha subunit 7)
- SDCBP2-AS1 (SDCBP2 antisense RNA 1)
- SERINC5 (serine incorporator 5)
- SLC12A7 (solute carrier family 12 member 7)
- SLC30A1 (solute carrier family 30 member 1)
- SLC35F1 (solute carrier family 35 member F1)
- SLC4A3 (solute carrier family 4 member 3)
- SLCO3A1 (solute carrier organic anion transporter family member 3A1)
- SNAI2 (snail family transcriptional repressor 2)
- SORBS2 (sorbin and SH3 domain containing 2)
- SRPX (sushi repeat containing protein X-linked)
- STK38L (serine/threonine kinase 38 like)
- SYNDIG1 (synapse differentiation inducing 1)
- TAX1BP3 (Tax1 binding protein 3)
- TENM2 (teneurin transmembrane protein 2)
- TESC (tescalcin)
- TINAGL1 (tubulointerstitial nephritis antigen like 1)
- TM7SF2 (transmembrane 7 superfamily member 2)
- TMEM243 (transmembrane protein 243)
- TNNI3 (troponin I3, cardiac type)
- TNNI3K (TNNI3 interacting kinase)
- WWC3 (WWC family member 3)
- XPR1 (xenotropic and polytropic retrovirus receptor 1)
